BRD-A71390734_4-Demethoxydaunorubicin hydrochloride (65)_VCAP_24.0_h_0.08_um
Homo sapiens, Harmonizome dataset LINCS L1000 CMAP Signatures of Differentially Expressed Genes for Small Molecules

Set type: small molecule perturbation
Association: gene-small molecule associations by differential expression of gene following small molecule perturbation
Measurement: gene expression by L1000 assay

Increased expression (108):
1060P11.3, ACKR3, AKR1B10, AKR1C1, AKR1C2, AKR1C3, ALOX5, ARMCX1, ATF3, ATP1B1, ATP2A3, ATP6V1D, ATP6V1E1, BACE2, BLNK, BTG1, BTG2, CAMK2N1, CAPG, CD36, CD52, CD9, CDKN1A, CLCA1, CRABP2,
CXADR, CYB5R1, CYB5R2, CYP1B1, DBT, DEPP1, DMXL2, ERBB3, FABP4, FCGBP, FKBP1B, FN1, FOXO4, GCLC, GLRX, GPER1, GUSBP3, HEBP2, HLA-B, HLA-DQA1, ID1, ID2, ID3, IGFBP3, ITM2C,
JUN, KRT19, LITAF, MAN1C1, MATN2, MINDY1, MT1M, MTMR11, MTSS1, MX1, MX2, MYOF, NAT1, NFKBIA, NLRP2, NRIP1, NUPR1, OAS1, OPTN, PALLD, PDE4DIP, PLAT, PLIN2, PLOD2, PPP1R3C,
PRKCD, PSCA, QPCT, RAB15, REG1A, RELB, RUBCNL, S100A10, SAT1, SERPINA3, SERPINB9, SKAP2, SNN, SOX4, SPINK1, SRC, STAP2, SULT1A1, SYNM, TBX3, TCF7, TCL1A, TF, TGFBI, TMEM255A,
TNFAIP3, TNFSF10, TPD52, TPM2, TSPAN6, TUFT1, TXNIP, VAT1

Decreased expression (133):
MSMO1, AURKA, RCN1, UBXN8, CCND2, FJX1, POLD2, SACS, MRPL3, EBP, PUM3, DDX21, ABCE1, RUVBL2, SLC35F2, PEG3, UBE2C, WT1, LY6E, EBNA1BP2, AMMECR1, ODC1, RPIA, NIT2, ORC5,
IMPDH2, SCARB1, GLB1L2, NPM1, AK4, FAR2, DNPH1, CDC20, HMG20B, FOLR1, PLK1, IGFBP7, GRPEL1, SLC27A2, ADGRE5, HSPD1, STAR, RIOX2, G0S2, CCNF, SMS, CCNB2, SLC7A1, PDHA1, TFF3,
RRS1, FUT4, RALGDS, PYCR1, DIMT1, ENO1, CCNA2, ELOVL6, LDHB, DDX10, F12, EXOSC4, NAA15, CTPS1, BDH1, TIMM13, RUVBL1, RCC1, HMGCS1, MMP9, MYC, PRPS1, NPM3, MRPL12, DLGAP5,
CKS2, CD320, PRMT1, PMS1, ATP5MJ, NHP2, WDR12, HMGCR, NLE1, KIF20A, AASDHPPT, C7, LDLR, PRDX4, CCDC85B, TYRP1, ACAT1, IMPDH1, FAM216A, SNRPD1, C1QBP, ABCC4, P2RX5, ZNF593, MRPL24,
HNRNPA3, KAZN, PRR7, EIF4EBP1, LRP8, PAICS, CCT6A, DHCR24, SERBP1, TMED3, NME1, ZC3H15, FBL, PUS7, GAL, CENPE, SRM, DPH2, NSMF, BYSL, TRAP1, BZW2, UBE2S, DHCR7, TSEN2,
HMMR, MRTO4, IGF1R, NOP16, MRPS30, CXCL9, BOP1, PCCB
